# Insoluble Proteins Decreased In Striatum Of 8 Wk R6/2 Mice Vs WT PMID29166617

Organism: Homo sapiens
Source: Enrichr library HDSigDB Human 2021
Set type: gene signatures collected for Huntington's disease research
Resource: https://www.hdinhd.org/

Genes (30):
- CADPS2 (calcium dependent secretion activator 2)
- CALCOCO1 (calcium binding and coiled-coil domain 1)
- CAMKV (CaM kinase like vesicle associated)
- CARS1 (cysteinyl-tRNA synthetase 1)
- CPNE5 (copine 5)
- DMTN (dematin actin binding protein)
- DNAJA2 (DnaJ heat shock protein family (Hsp40) member A2)
- ERC2 (ELKS/RAB6-interacting/CAST family member 2)
- HACD2 (3-hydroxyacyl-CoA dehydratase 2)
- HECW2 (HECT, C2 and WW domain containing E3 ubiquitin protein ligase 2)
- ITSN2 (intersectin 2)
- JCAD (junctional cadherin 5 associated)
- KHDRBS1 (KH RNA binding domain containing, signal transduction associated 1)
- KHDRBS2 (KH RNA binding domain containing, signal transduction associated 2)
- LZTS1 (leucine zipper tumor suppressor 1)
- MADD (MAP kinase activating death domain)
- NAV1 (neuron navigator 1)
- OSBPL8 (oxysterol binding protein like 8)
- OXR1 (oxidation resistance 1)
- PITPNM2 (phosphatidylinositol transfer protein membrane associated 2)
- POLR1F (RNA polymerase I subunit F)
- PRKCA (protein kinase C alpha)
- PRKCB (protein kinase C beta)
- SLC25A5 (solute carrier family 25 member 5)
- SORBS1 (sorbin and SH3 domain containing 1)
- SYN1 (synapsin I)
- SYNE1 (spectrin repeat containing nuclear envelope protein 1)
- SYNPO (synaptopodin)
- UBXN6 (UBX domain protein 6)
- VCPIP1 (valosin containing protein interacting protein 1)

Study: PMID:29166617
